Organism: Homo sapiens
Source: Harmonizome dataset CM4AI KOLF21J CRISPRi Gene Perturbation Atlas
Set type: gene perturbation
Association: gene-gene perturbation associations by differential expression of gene A following perturbation of gene B
Measurement: gene expression by RNA-seq

Increased expression (224):
TRAF3IP3, CAMP, PCDHB12, EGFLAM, BAIAP3, CER1, SLC23A1, OLFM4, RIPPLY2, SIAH3, SERPINE1, H2BC1, F2RL2, TNFSF13B, SLA2, F10, UPK1B, SEZ6L, C6orf163, NIPSNAP3B, IL22RA1, SRMS, SLC5A9, OR5H1, ZFP28,
ACOT1, NTRK1, APOA5, ELAVL4, PLCXD3, PGAM2, SLC37A2, TLDC2, TECTA, FGF7, CCDC87, RNASEL, IL23R, ACADL, MISP, PTGES, NUDT19, OSGIN1, TM4SF20, ZNF805, COL8A2, ANKRD34A, BSX, C2orf80, SMS,
AMPD1, TRIM60, CSNK2A2IP, ELFN2, SAPCD1, FDXACB1, TRPC7, PLN, IFIT1B, PAPOLB, PROZ, GOLGA6L7, PWWP3B, PMIS2, CIMAP1D, LINC02798, H4C14, SMIM31, TMEM272, H2AC1, INSYN2B, PLPP4, SAG, ASB9, ARMCX5-GPRASP2,
KCNAB1, NPIPB9, MEOX1, CALCA, GOLGA6L4, SPATA31G1, CYP2F1, FAM43B, PRRT4, NPFF, TCF23, KCND3, CSAG3, SYT15, DYNAP, ASIC3, MPPED1, SPAG4, S100G, EDAR, MS4A12, IL40, UTS2B, SLCO2B1, CRYBA4,
TF, ZGLP1, GRIN1, SMIM17, TIGIT, SI, TP63, TBPL2, NBPF8, CDH22, ACOX2, UTS2R, CCDC158, FAM209A, EMP1, P2RX1, KIF21A, CLRN1, GABRB1, DYDC1, OR56A1, BCL6B, KLK13, MLIP, KLK7,
RAD21L1, BOLL, LOXHD1, CETP, ARHGAP40, CFI, TMEM213, GCNT3, CASQ1, PLGLB2, SLITRK1, LAMB3, C10orf90, CD86, TMEM88, CROCC2, MST1, LPAR5, NYX, CALML6, TOPAZ1, HRH3, STAT5A, LCA5L, HMGN1,
PLA2G4A, RYK, SPIN4, CLCF1, XRN2, TMEM132B, CHKA, CCP110, IER3IP1, KDM1A, BORCS5, ZNF782, ZFYVE16, BRSK1, WWC3, RASL11A, APLN, ZKSCAN1, UBE2D3, RBMS2, WWC1, GLI4, PIGP, TRANK1, WDR5B,
NRIP2, HYAL1, PCNX3, CPAMD8, TMEM201, ACTR2, RBMS1, VIM, HECA, ZNHIT2, TMEM91, SMO, TMEM101, MAPK8IP1, KHDRBS1, CTBP1, GNG7, TSPYL4, RELB, NT5C2, WWP2, GNAI2, HMOX1, CFAP46, LBH,
CTR9, LONRF1, CNTN1, ALG8, DHX16, SHC3, FRRS1L, ACBD4, NPLOC4, FBXW9, YIPF1, YEATS4, MCRIP1, PPM1M, CFAP144, RRN3, EAPP, SDHA, NANP, DDX59, MED7, GHR, BLOC1S4, ATP6V0E2

Decreased expression (135):
KCNAB2, SLC2A12, NCR1, ENAH, PABIR3, LRRK1, ZMAT5, AVIL, ZNF615, SCN1B, TMEM165, ADAM11, FBXO24, RHOV, CD200R1L, MFSD6L, MPZL2, GSTT2, ENPP3, GP1BA, TFAP2E, KPNA7, ABCA13, HBEGF, HYPK,
FGF8, PTPN7, LHX6, PLA2G15, PCDHB3, B3GNT3, SLC5A5, FRMD1, SMPDL3A, EPHA10, TUBGCP6, LRRC3, PRPH2, SLC7A14, SDR42E2, FYB2, GNMT, SPATA18, CFAP210, AP1G2, CLDN18, KLF9, CFTR, PCDHA1, CACNA1G,
C5orf58, ETNPPL, FAM163A, DHX58, TOP3B, RBM41, WHRN, THY1, GMNN, TMEM64, RFTN1, GPR137C, MAPRE3, ALDH1L1, INTS6L, ZNF57, STK17B, PDPK1, CCL2, ELP3, PRMT2, NDUFB11, SARDH, KCNJ14, FANCD2OS,
RTF1, GOLPH3L, FUBP3, CTSD, USP2, SCUBE3, MTCP1, BCDIN3D, TMEM74B, MAGEE1, SEMA3C, CRTC2, MEDAG, SAMD8, VCAN, SCAND1, SMC5, TMEM263, PHACTR1, CSAD, NFIB, TIMM8B, PDE3A, BAMBI, RECQL5,
NBN, SARS1, DPYSL3, TRIM45, C16orf89, C9orf72, RNF32, CAMK1D, GCSH, RERE, MRM2, DNAJB2, RALYL, BRF1, BAALC, GLIS2, PELI3, PYGM, SP4, EVA1A, AMY2B, CORO1A, ARHGAP27, LYPD6, PHF21A,
SENP5, CD44, JAM3, EFNB2, DDX55, MANEA, HVCN1, WIPF3, ZDHHC20, CUX2

Gene list: CRCP
CGRP receptor component. This gene encodes a membrane protein that functions as part of a receptor complex for a small neuropeptide that increases intracellular cAMP levels. Alternate transcriptional splice variants, encoding different isoforms, have been characterized. [provided by RefSeq, Jul 2008] (NCBI Entrez Gene Database, 27297)
